Afloqualone
Homo sapiens, Enrichr library LINCS L1000 Chem Pert Consensus Sigs

Set type: genes differentially expressed after treatment with a drug or compound
Resource: https://maayanlab.cloud/sigcom-lincs/#/Download

Up-regulated or higher (246):
ABLIM1, ACE2, ACOT9, ACTA2, ADAT1, ADD3, AGL, ALOX5, ANK3, AP1M2, APOD, APOO, ARHGAP26, ART3, ATP1A2, ATP8A1, AZGP1, BEX1, BHLHE41, CCNF, CD52, CD74, CDCA4, CEBPZ, CHI3L1,
CHRDL1, CKAP4, CLU, CNOT4, CNR1, COL15A1, COL5A2, COQ8A, COXFA4, CRLF1, CSGALNACT1, CXCL10, CXCL8, DCK, DEFB1, DKK1, DLX2, DMAC2L, DUT, EGF, ELF1, EREG, ERGIC3, FABP7, FASN,
FCN1, FGFR3, FPR1, FSD1, FXYD3, GAD1, GALNT7, GAP43, GATM, GCA, GFAP, GINS1, GINS2, GPRASP1, GPRC5A, GRB14, GSTT1, GSTZ1, GTPBP8, HAT1, HBB, HDAC9, HERC5, HERC6, HLA-DRA,
HLA-DRB1, HMGB1, HNRNPA3, HOXA5, ID1, ID3, ID4, IDE, IDH2, IFI30, IFI44L, IFI6, IFIT1, IFIT2, IFIT3, IFIT5, IL7R, IRS2, ISG15, ISG20, ITGAV, JUNB, KCNJ15, KCNJ16, KCNJ2,
KCNN4, KLK11, KRT13, KRT23, LAMP3, LCN2, LGALS1, LGR5, LIMCH1, LMCD1, LRIG1, LRP4, LTF, LY75, LYN, MANSC1, MAPKAPK5, MARCKSL1, MBOAT7, MCCC2, MCM5, METRN, MGP, MLLT11, MMP12,
MMP7, MRPS16, MSH2, MX1, MX2, MYBL1, MYBPC1, MYL6B, NAMPT, NDRG2, NEBL, NES, NFE2L3, NINJ1, NME4, NPTXR, NQO1, NR0B1, NR2F1, NUDT15, OAS1, OAS2, OAS3, OLFML3, P4HA1,
PACSIN3, PADI2, PAK1, PBK, PBX3, PCBP4, PCDH9, PDGFRA, PDZRN3, PEG3, PGAM1, PHYH, PKM, PLAUR, PLEKHB1, PLN, PLOD2, PLPP3, POLE3, POLR2D, POLR2I, POU2AF1, PPP3R1, PRIM1, PRPS2,
PTPRD, QDPR, RAB13, RAB25, RFC3, RNASE1, ROBO1, RPP38, RRS1, RSAD2, RTN3, S100A2, S100A7, S100A8, S100A9, SATB2, SCD, SCGB1D2, SCRG1, SEPHS1, SERPINA3, SFRP1, SINHCAF, SLC25A12, SLC39A4,
SLC5A6, SMAD7, SMYD2, SORL1, SOX9, SPAG4, SPOCK1, SPP1, SRC, SSBP2, SST, STC1, STMN4, SUV39H1, SVIL, SYNE2, SYNM, TBC1D1, TBX3, TCF4, TCIM, TCL1A, TEAD4, TF, TFRC,
TGFA, TGFBI, THAP10, TMEM38B, TMX4, TNFAIP6, TNIP1, TNNT1, TNS3, TOP2A, TOX3, TSC22D1, TUBA4A, UBE2C, UCHL1, VAV3, VCAN, VSNL1, WIF1, ZBTB16, ZBTB18

Down-regulated or lower (246):
CORO1C, RUNX3, ASS1, LIMA1, MN1, RRBP1, GPC3, FRMD4B, PPFIA1, MYH10, WASF1, SLC7A5, SRPK2, CYP2C18, RET, AKR7A2, SLIT2, RGS10, TYR, MICAL1, PTHLH, EGFL6, SOAT1, IGFBP4, GNAL,
CXCL3, CRP, CD55, CPVL, HPGD, ITGA5, NDRG1, FST, STK38, ABCG1, FLNB, TXNRD1, CELF2, LY6E, DMBT1, ARHGEF3, BCAT1, PMEL, HABP2, NTAN1, MFAP4, RPS4Y1, UAP1, NCALD, CD44,
FCGBP, USP47, NADK, PRKCH, ITM2A, SI, RTN2, FN1, HSD17B2, COLEC12, GATA2, COL6A3, CXCL14, MLLT3, GPR88, BCAR3, OPN3, CNDP2, VNN1, HLA-DQB1, DNMT3A, ADGRE5, RARRES2, AKR7A3, DLD,
CDH1, XPNPEP1, RBM34, SRPX, NPL, CGA, PPP1R16B, MAOB, TRAPPC3, SLC43A3, ARMCX1, MAF, GAS6, CALD1, RFTN1, ITGBL1, PHACTR2, PTGER4, LPP, AGO3, MGLL, SIRT3, TPST2, CITED2, TIMP3,
SMC6, MYO1D, MPPED2, DCLK1, TTC39A, COL4A2, CCL18, TUBB6, TCN1, WASL, ACAT2, VSIG4, PARVA, CAP1, TGFBR2, PLEKHA5, GABRE, EZR, PHLDA2, MET, CA12, ALDOB, SPON2, SEPHS2, FGFR1,
IL6R, GCLM, ALDH8A1, TAC1, RRAGC, ANPEP, ADCY9, HAL, NOVA1, STIMATE, BAG3, UGT2B15, HGF, TSC2, SLC67A1, IQGAP2, CDIPT, DAPK1, PXDC1, OSBPL10, LAMB1, ARMCX3, RAP2A, GNPTAB, MFAP5,
HRAS, KCTD9, APOB, FBP1, FABP5, PTTG1IP, ACKR3, PFDN4, HERPUD1, DPP4, CASP3, MFSD1, ITGB1BP1, CTH, STAB1, GAL, MAGEA3, VCAM1, CACNA2D2, ALDH1A2, PLEKHM1, ZC3HAV1, GUCY1A1, RRAS2, C1QA,
LGALS4, C1QB, SELENOP, EXT1, CD164, GCNT3, SDCBP, LIMS2, PPP4R3A, RAD51C, PRUNE2, SV2C, MAPKAPK2, WIPI1, CCDC68, ZNF83, MYOF, PRG2, SOS1, ITPRID2, CCND2, CREB1, PHACTR1, DAB2, BCHE,
POLR3G, HCLS1, PXDN, WT1, DIPK1A, PIEZO2, REEP1, MCL1, DENND1B, SLC35A3, GFRA1, STUB1, IL6ST, CXCL2, AGTR1, CD3D, HMG20B, ARMCX6, LSM5, GSTA1, CYP3A5, COPB1, SETBP1, PGGHG, KCTD12,
CTR9, IGSF3, EDNRB, TPP1, NID1, MCUR1, PERP, BHMT2, SCAF4, HMGN3, SYNJ1, SLC16A1, LRRC8D, KLC1, CLEC2B, DSE, MTCL1, CTSL, ASPH, PTGIS, IRF8
